Set: CPC014 HCC515 6H-a-1065-10.0
Species: Homo sapiens
Database: Enrichr library LINCS L1000 Chem Pert
Set type: genes differentially expressed after treatment with a drug or compound
Resource: https://clue.io/

Up-regulated or higher (50):
GRIK1 BET1 FERMT2 H2BC8 KRT5 GUCY1B2 ESR1 ABR CCDC59 KLF9 STK10 CD163 C11orf71 DPT ATP2B3 CA4 RAC2 CHRNG COMMD4 HDAC6 ELP4 DTX2 DECR2 CDK4 KCTD5
FRS2 KIAA0753 SLC27A3 ACTB AK2 EYA2 PTK2B ULK2 ANXA2P2 ACD COL1A1 CAPN10 GSTZ1 NTRK2 CLASP2 ENTREP3 KBTBD11 CETN2 PRCP SCARB1 TIPARP CDK12 ILF2 CTAGE11P VIPAS39

Down-regulated or lower (42):
ADH5 AKR1C1 ARSD ASPH ASPN AURKA BECN1 CD24 CLCNKB CMPK1 CPNE3 CPOX DDX6 DLEC1 DRAP1 DST EED ERG28 ESRRA ETF1 FAM149A FAT1 GAL GNA15 GOLGB1
HLA-B HLA-DRA HSPH1 HTR3A IDH3A IFNA2 IGHM IL16 MBNL1 MELK NRCAM P2RY14 PNKP RBCK1 RIGI SPX SSTR3
